Gene list: Fostamatinib (disodium hexahydrate)_A498
Species: Homo sapiens
Database: Harmonizome dataset Tahoe Therapeutics Tahoe 100M Perturbation Atlas
Description: Fostamatinib (disodium hexahydrate) perturbation in A498 cell line (Tahoe Therapeutics)
Set type: drug perturbation
Association: gene-drug perturbation associations by differential expression of gene following drug perturbation
Measurement: gene expression by RNA-seq

Increased expression (100):
- CCL2 (C-C motif chemokine ligand 2)
- SERPINE1 (serpin family E member 1)
- B2M (beta-2-microglobulin)
- CSF1 (colony stimulating factor 1)
- PTMA (prothymosin alpha)
- NAMPT (nicotinamide phosphoribosyltransferase)
- FTL (ferritin light chain)
- ZFP36L1 (ZFP36 like 1 zinc finger CCCH-type)
- CD44 (CD44 molecule (IN blood group))
- PTBP3 (polypyrimidine tract binding protein 3)
- NRIP1 (nuclear receptor interacting protein 1)
- MYH9 (myosin heavy chain 9)
- AKR1B1 (aldo-keto reductase family 1 member B)
- VIM (vimentin)
- G0S2 (G0/G1 switch 2)
- ARL6IP1 (ARL6 interacting reticulophagy regulator 1)
- TOP2A (DNA topoisomerase II alpha)
- MT2A (metallothionein 2A)
- NUCKS1 (nuclear casein kinase and cyclin dependent kinase substrate 1)
- NAP1L1 (nucleosome assembly protein 1 like 1)
- SPARC (secreted protein acidic and cysteine rich)
- DDIT4 (DNA damage inducible transcript 4)
- MDM2 (MDM2 proto-oncogene)
- RPS8 (ribosomal protein S8)
- TPM3 (tropomyosin 3)
- UGCG (UDP-glucose ceramide glucosyltransferase)
- ABCA1 (ATP binding cassette subfamily A member 1)
- GLS2 (glutaminase 2)
- SPATS2L (spermatogenesis associated serine rich 2 like)
- MSN (moesin)
- CA12 (carbonic anhydrase 12)
- FMNL2 (formin like 2)
- CADM1 (cell adhesion molecule 1)
- SPTBN1 (spectrin beta, non-erythrocytic 1)
- TNIP1 (TNFAIP3 interacting protein 1)
- ANKRD33B (ankyrin repeat domain 33B)
- HSP90AA1 (heat shock protein 90 alpha family class A member 1)
- RPL37A (ribosomal protein L37a)
- TGFBI (transforming growth factor beta induced)
- RAB1A (RAB1A, member RAS oncogene family)
- FAM13A (family with sequence similarity 13 member A)
- NPM1 (nucleophosmin 1)
- P4HB (prolyl 4-hydroxylase subunit beta)
- GOLGA4 (golgin A4)
- IRS2 (insulin receptor substrate 2)
- PAX8 (paired box 8)
- G3BP1 (G3BP stress granule assembly factor 1)
- ELF3 (E74 like ETS transcription factor 3)
- NCKAP1 (NCK associated protein 1)
- HNRNPH1 (heterogeneous nuclear ribonucleoprotein H1)
- ATP1B1 (ATPase Na+/K+ transporting subunit beta 1)
- KCNMA1 (potassium calcium-activated channel subfamily M alpha 1)
- YWHAQ (tyrosine 3-monooxygenase/tryptophan 5-monooxygenase activation protein theta)
- ZNF706 (zinc finger protein 706)
- CENPF (centromere protein F)
- DSTN (destrin, actin depolymerizing factor)
- NR3C1 (nuclear receptor subfamily 3 group C member 1)
- LUC7L3 (LUC7 like 3 pre-mRNA splicing factor)
- ACBD3 (acyl-CoA binding domain containing 3)
- ABTB2 (ankyrin repeat and BTB domain containing 2)
- P3H2 (prolyl 3-hydroxylase 2)
- RPS6 (ribosomal protein S6)
- RPS2 (ribosomal protein S2)
- AP2B1 (adaptor related protein complex 2 subunit beta 1)
- RPLP2 (ribosomal protein lateral stalk subunit P2)
- LMNA (lamin A/C)
- PLAUR (plasminogen activator, urokinase receptor)
- SRGN (serglycin)
- RBMS1 (RNA binding motif single stranded interacting protein 1)
- PTPRJ (protein tyrosine phosphatase receptor type J)
- RIPK2 (receptor interacting serine/threonine kinase 2)
- OGA (O-GlcNAcase)
- TM9SF2 (transmembrane 9 superfamily member 2)
- TPST1 (tyrosylprotein sulfotransferase 1)
- RPS27A (ribosomal protein S27a)
- NAV2 (neuron navigator 2)
- CALR (calreticulin)
- CPEB2 (cytoplasmic polyadenylation element binding protein 2)
- SLC25A37 (solute carrier family 25 member 37)
- ANP32B (acidic nuclear phosphoprotein 32 family member B)
- WAC (WW domain containing adaptor with coiled-coil)
- WASL (WASP like actin nucleation promoting factor)
- SKIC3 (SKI3 subunit of superkiller complex)
- ANKRD10 (ankyrin repeat domain 10)
- STAT1 (signal transducer and activator of transcription 1)
- BIRC2 (baculoviral IAP repeat containing 2)
- KTN1 (kinectin 1)
- PUM2 (pumilio RNA binding family member 2)
- HDGF (heparin binding growth factor)
- CD70 (CD70 molecule)
- TRIO (trio Rho guanine nucleotide exchange factor)
- RPL7A (ribosomal protein L7a)
- ACTG1 (actin gamma 1)
- RPS17 (ribosomal protein S17)
- RNF220 (ring finger protein 220)
- PRDX1 (peroxiredoxin 1)
- XPO1 (exportin 1)
- KMT2E (lysine methyltransferase 2E (inactive))
- IFRD1 (interferon related developmental regulator 1)
- UACA (uveal autoantigen with coiled-coil domains and ankyrin repeats)

Decreased expression (100):
IGFBP3, FRMD4A, GLIS3, TXNRD1, ZSWIM6, VCL, SCD, PALLD, PALM2AKAP2, SLC7A11, SOD2, LOC112694756, PHLDA1, IARS1, CXCL8, OSMR, CTSD, TMSB10, ASPH, CP, PDLIM5, ARIH1, TFPI, EXT1, SCFD2,
ICAM1, RABGEF1, HSPA5, BICD1, ZCCHC7, EPAS1, RPL35A, MAP1B, TANC2, POTEF, EFNA5, CCT6A, FAT1, PLOD2, LDHA, UBAP2, MSR1, CANX, FNDC3B, PLIN2, HSP90B1, EGR1, PRKCA, CREB5, EHBP1,
GDI2, SETX, ARF1, LGALS3BP, SP100, PTH2R, PKM, ZNF644, HNRNPD, KYNU, ELOVL5, COL4A2, TTC3, SLC39A14, MYO1E, RPS6KC1, RRBP1, GPC6, IMMP2L, SPIDR, VPS13B, IFI16, LIMA1, TUSC3, SPDYA,
EIF4G2, ITGB1, TAPBP, CSNK1A1, TPM4, UGGT2, INTS6, ABL2, MRPS6, HMGCS1, NUP98, PDXDC1, RNF213, TOB1, RAB10, ATF6, EGFR, ZBTB20, AP1G1, PARP14, EIF3H, HIBADH, TIMP2, SYNPO, NHERF1
